Organism: Homo sapiens
Source: Harmonizome dataset NIBR DRUG-seq U2OS MoA Box Gene Expression Profiles
Set type: drug perturbation
Association: gene-drug perturbation associations by differential expression of gene following drug perturbation
Measurement: gene expression by RNA-seq

Increased expression (7):
LDHB, SLCO5A1, M6PR, MRPS21, RPS21, RBM3, COX6C

Decreased expression (11):
KLF16, QPRT, FBLN1, MED8, TTI1, BORCS8, FTSJ1, MAGEA6, DHRS2, SLC29A4, GANAB

Set: AC-74-ZA35_0.01uM
Dose=0.01uM, Golgicide A, Golgi-Specific Brefeldin A-Resistance Guanine Nucleotide Exchange Factor 1 (GBF1) Inhibitors targeting GBF1 (Novartis, 25113626)
Link: https://pubchem.ncbi.nlm.nih.gov/compound/25113626
